Gene set: canavanine-4197
Species: Homo sapiens
Database: Harmonizome dataset CMAP Signatures of Differentially Expressed Genes for Small Molecules
Set type: small molecule perturbation
Association: gene-small molecule associations by differential expression of gene following small molecule perturbation
Measurement: gene expression by microarray

Increased expression (97):
- ADAM7 (ADAM metallopeptidase domain 7)
- AHNAK (AHNAK nucleoprotein)
- ALDOB (aldolase, fructose-bisphosphate B)
- ATG10 (autophagy related 10)
- AUTS2 (activator of transcription and developmental regulator AUTS2)
- C1QTNF3 (C1q and TNF related 3)
- CA1 (carbonic anhydrase 1)
- CACNG1 (calcium voltage-gated channel auxiliary subunit gamma 1)
- CAPN3 (calpain 3)
- CD22 (CD22 molecule)
- CD28 (CD28 molecule)
- CD34 (CD34 molecule)
- CLIC5 (CLIC family member 5)
- CLUHP3 (CLUH pseudogene 3)
- CXCR2 (C-X-C motif chemokine receptor 2)
- CXCR4 (C-X-C motif chemokine receptor 4)
- CYP2B7P (cytochrome P450 family 2 subfamily B member 7, pseudogene)
- DGCR8 (DGCR8 microprocessor complex subunit)
- DHRS9 (dehydrogenase/reductase 9)
- DICER1 (dicer 1, ribonuclease III)
- DMBT1 (deleted in malignant brain tumors 1)
- DNAJB5 (DnaJ heat shock protein family (Hsp40) member B5)
- DOK4 (docking protein 4)
- EMID1 (EMI domain containing 1)
- ETV6 (ETS variant transcription factor 6)
- FGL1 (fibrinogen like 1)
- GAL3ST4 (galactose-3-O-sulfotransferase 4)
- GALC (galactosylceramidase)
- GFOD3P (Gfo/Idh/MocA-like oxidoreductase domain containing 3, pseudogene)
- GGA3 (golgi associated, gamma adaptin ear containing, ARF binding protein 3)
- GPR27 (G protein-coupled receptor 27)
- HLA-DMA (major histocompatibility complex, class II, DM alpha)
- HLA-DQB1 (major histocompatibility complex, class II, DQ beta 1)
- HOXD11 (homeobox D11)
- HSF2BP (heat shock transcription factor 2 binding protein)
- HTR3A (5-hydroxytryptamine receptor 3A)
- HTR4 (5-hydroxytryptamine receptor 4)
- ICOSLG (inducible T cell costimulator ligand)
- IFITM1 (interferon induced transmembrane protein 1)
- IFNA16 (interferon alpha 16)
- IGLV4-60 (immunoglobulin lambda variable 4-60)
- IL22 (interleukin 22)
- IRF4 (interferon regulatory factor 4)
- ITGB1BP2 (integrin subunit beta 1 binding protein 2)
- JHY (junctional cadherin complex regulator)
- KCND3 (potassium voltage-gated channel subfamily D member 3)
- L3MBTL1 (L3MBTL histone methyl-lysine binding protein 1)
- LAMA4 (laminin subunit alpha 4)
- LARGE1 (LARGE xylosyl- and glucuronyltransferase 1)
- LILRB3 (leukocyte immunoglobulin like receptor B3)
- LINC00312 (long independently transcribed non-coding RNA 312)
- LOC257152
- MAN2C1 (mannosidase alpha class 2C member 1)
- MDM2 (MDM2 proto-oncogene)
- MTRF1L (mitochondrial translation release factor 1 like)
- MYF5 (myogenic factor 5)
- MYH3 (myosin heavy chain 3)
- NAB1 (NGFI-A binding protein 1)
- NPC1 (NPC intracellular cholesterol transporter 1)
- NPTXR (neuronal pentraxin receptor)
- NRN1 (neuritin 1)
- ODAD2 (outer dynein arm docking complex subunit 2)
- OSBPL10 (oxysterol binding protein like 10)
- OVOL2 (ovo like zinc finger 2)
- PAH (phenylalanine hydroxylase)
- PARP3 (poly(ADP-ribose) polymerase family member 3)
- PCDH1 (protocadherin 1)
- PDE10A (phosphodiesterase 10A)
- PLCL2 (phospholipase C like 2)
- POFUT2 (protein O-fucosyltransferase 2)
- PRB1 (proline rich protein BstNI subfamily 1)
- PVR (PVR cell adhesion molecule)
- QTGAL (queuosine-tRNA galactosyltransferase)
- RFX2 (regulatory factor X2)
- RUNX1 (RUNX family transcription factor 1)
- SCARB1 (scavenger receptor class B member 1)
- SELPLG (selectin P ligand)
- SERPINB9 (serpin family B member 9)
- SFI1 (SFI1 centrin binding protein)
- SLC2A9 (solute carrier family 2 member 9)
- SLC38A3 (solute carrier family 38 member 3)
- SLC39A9 (solute carrier family 39 member 9)
- SLC4A4 (solute carrier family 4 member 4)
- SLC5A2 (solute carrier family 5 member 2)
- SLCO1A2 (solute carrier organic anion transporter family member 1A2)
- SWAP70 (switching B cell complex subunit SWAP70)
- TAOK1 (TAO kinase 1)
- TCF20 (transcription factor 20)
- TDRKH (tudor and KH domain containing)
- TRA2A (transformer 2 alpha homolog)
- TRPC3 (transient receptor potential cation channel subfamily C member 3)
- TSGA10 (testis specific 10)
- UTP18 (UTP18 small subunit processome component)
- WFDC2 (WAP four-disulfide core domain 2)
- ZC2HC1C (zinc finger C2HC-type containing 1C)
- ZNF280B (zinc finger protein 280B)
- ZNF688 (zinc finger protein 688)

Decreased expression (97):
- AAAS (aladin WD repeat nucleoporin)
- ACE (angiotensin I converting enzyme)
- ALDH3A1 (aldehyde dehydrogenase 3 family member A1)
- APOL6 (apolipoprotein L6)
- ARRB2 (arrestin beta 2)
- AXIN1 (axin 1)
- B3GNT3 (UDP-GlcNAc:betaGal beta-1,3-N-acetylglucosaminyltransferase 3)
- BFSP1 (beaded filament structural protein 1)
- C22orf46P (chromosome 22 open reading frame 46, pseudogene)
- C6orf47 (chromosome 6 open reading frame 47)
- CA5BP1 (carbonic anhydrase 5B pseudogene 1)
- CAPN15 (calpain 15)
- CD68 (CD68 molecule)
- CD70 (CD70 molecule)
- CDC42EP1 (CDC42 effector protein 1)
- CEMP1 (cementum protein 1)
- CISH (cytokine inducible SH2 containing protein)
- CLDN1 (claudin 1)
- CLN6 (CLN6 transmembrane ER protein)
- CLTCL1 (clathrin heavy chain like 1)
- CMKLR2 (chemerin chemokine-like receptor 2)
- CNN1 (calponin 1)
- CXCL3 (C-X-C motif chemokine ligand 3)
- DDN (dendrin)
- DLK2 (delta like non-canonical Notch ligand 2)
- DNM3 (dynamin 3)
- EBF2 (EBF transcription factor 2)
- EGLN3 (egl-9 family hypoxia inducible factor 3)
- EN2 (engrailed homeobox 2)
- FKBP5 (FKBP prolyl isomerase 5)
- FRMPD1 (FERM and PDZ domain containing 1)
- FSTL3 (follistatin like 3)
- GABBR1 (gamma-aminobutyric acid type B receptor subunit 1)
- GLS2 (glutaminase 2)
- GPR3 (G protein-coupled receptor 3)
- H2BC15 (H2B clustered histone 15)
- H3C3 (H3 clustered histone 3)
- H3C8 (H3 clustered histone 8)
- HOOK1 (hook microtubule tethering protein 1)
- IFIT3 (interferon induced protein with tetratricopeptide repeats 3)
- IRF2BP1 (interferon regulatory factor 2 binding protein 1)
- ITGB7 (integrin subunit beta 7)
- KLF13 (KLF transcription factor 13)
- KRT20 (keratin 20)
- KRT8P12 (keratin 8 pseudogene 12)
- LPAR4 (lysophosphatidic acid receptor 4)
- LY6D (lymphocyte antigen 6 family member D)
- MAFG (MAF bZIP transcription factor G)
- MANBA (mannosidase beta)
- MAP6D1 (MAP6 domain containing 1)
- MCTP1 (multiple C2 and transmembrane domain containing 1)
- MTCP1 (mature T cell proliferation 1)
- NABP2 (nucleic acid binding protein 2)
- NME3 (NME/NM23 nucleoside diphosphate kinase 3)
- NUDT6 (nudix hydrolase 6)
- PAX9 (paired box 9)
- PCDH12 (protocadherin 12)
- PELP1 (proline, glutamate and leucine rich protein 1)
- PEX26 (peroxisomal biogenesis factor 26)
- PID1 (phosphotyrosine interaction domain containing 1)
- PLBD1 (phospholipase B domain containing 1)
- PLD3 (phospholipase D family member 3)
- PRICKLE3 (prickle planar cell polarity protein 3)
- PRR7 (proline rich 7, synaptic)
- RAPGEFL1 (Rap guanine nucleotide exchange factor like 1)
- RAPSN (receptor associated protein of the synapse)
- RIBC2 (RIB43A domain with coiled-coils 2)
- RNF126P1 (ring finger protein 126 pseudogene 1)
- RNF2 (ring finger protein 2)
- RSPH14 (radial spoke head 14 homolog)
- S1PR1 (sphingosine-1-phosphate receptor 1)
- SLC35F6 (solute carrier family 35 member F6)
- SMPDL3B (sphingomyelin phosphodiesterase acid like 3B)
- SOX12 (SRY-box transcription factor 12)
- SUGCT (succinyl-CoA:glutarate-CoA transferase)
- TEP1 (telomerase associated protein 1)
- TESPA1 (thymocyte expressed, positive selection associated 1)
- TFAP4 (transcription factor AP-4)
- TIMP4 (TIMP metallopeptidase inhibitor 4)
- TLN1 (talin 1)
- TNFSF12 (TNF superfamily member 12)
- TNS2 (tensin 2)
- TRMT9B (tRNA methyltransferase 9B (putative))
- TRPM4 (transient receptor potential cation channel subfamily M member 4)
- TSPAN2 (tetraspanin 2)
- TTLL1 (TTL family tubulin polyglutamylase complex subunit L1)
- TUBA3C (tubulin alpha 3c)
- UAP1L1 (UDP-N-acetylglucosamine pyrophosphorylase 1 like 1)
- UNC119 (unc-119 lipid binding chaperone)
- VEGFB (vascular endothelial growth factor B)
- VGLL3 (vestigial like family member 3)
- XAB2 (XPA binding protein 2)
- ZBED1 (zinc finger BED-type containing 1)
- ZCWPW1 (zinc finger CW-type and PWWP domain containing 1)
- ZNF10 (zinc finger protein 10)
- ZNF232 (zinc finger protein 232)
- ZNF250 (zinc finger protein 250)
